Organism: Homo sapiens
Source: Enrichr library LINCS L1000 Chem Pert
Set type: genes differentially expressed after treatment with a drug or compound
Resource: https://clue.io/

Up-regulated or higher (139):
- UCP3 (uncoupling protein 3)
- IGFBP1 (insulin like growth factor binding protein 1)
- PIGF (phosphatidylinositol glycan anchor biosynthesis class F)
- KCNAB1 (potassium voltage-gated channel subfamily A regulatory beta subunit 1)
- CPOX (coproporphyrinogen oxidase)
- HUS1 (HUS1 checkpoint clamp component)
- IL12A (interleukin 12A)
- SHTN1 (shootin 1)
- TM4SF1 (transmembrane 4 L six family member 1)
- SLC26A1 (solute carrier family 26 member 1)
- CLOCK (clock circadian regulator)
- ITGA2 (integrin subunit alpha 2)
- PTPN22 (protein tyrosine phosphatase non-receptor type 22)
- LAMA2 (laminin subunit alpha 2)
- RALGDS (ral guanine nucleotide dissociation stimulator)
- MARS1 (methionyl-tRNA synthetase 1)
- ZNF329 (zinc finger protein 329)
- ITGA2B (integrin subunit alpha 2b)
- BRD3OS (BRD3 opposite strand)
- PREPL (prolyl endopeptidase like)
- ERG (ETS transcription factor ERG)
- NPR2 (natriuretic peptide receptor 2)
- PPFIBP2 (PPFIB scaffold protein 2)
- NR2E3 (nuclear receptor subfamily 2 group E member 3)
- GABRQ (gamma-aminobutyric acid type A receptor subunit theta)
- CCND3 (cyclin D3)
- DDX28 (DEAD-box helicase 28)
- RNF34 (ring finger protein 34)
- GJD2 (gap junction protein delta 2)
- ITSN1 (intersectin 1)
- IQGAP1 (IQ motif containing GTPase activating protein 1)
- DDX31 (DEAD-box helicase 31)
- RTN3 (reticulon 3)
- CTRB2 (chymotrypsinogen B2)
- ZNF83 (zinc finger protein 83)
- ZNF821 (zinc finger protein 821)
- HLTF (helicase like transcription factor)
- CASP1 (caspase 1)
- TMT1A (thiol methyltransferase 1A)
- IL22RA1 (interleukin 22 receptor subunit alpha 1)
- IDS (iduronate 2-sulfatase)
- CLCA2 (chloride channel accessory 2)
- SYNRG (synergin gamma)
- CXCL2 (C-X-C motif chemokine ligand 2)
- IL16 (interleukin 16)
- NEU2 (neuraminidase 2)
- KHDC4 (KH domain containing 4, pre-mRNA splicing factor)
- ZKSCAN4 (zinc finger with KRAB and SCAN domains 4)
- ATOSB (atos homolog B)
- COPS8 (COP9 signalosome subunit 8)
- MOG (myelin oligodendrocyte glycoprotein)
- NR0B2 (nuclear receptor subfamily 0 group B member 2)
- MAP4K1 (mitogen-activated protein kinase kinase kinase kinase 1)
- GAPDH (glyceraldehyde-3-phosphate dehydrogenase)
- LEPR (leptin receptor)
- NR4A3 (nuclear receptor subfamily 4 group A member 3)
- RECK (reversion inducing cysteine rich protein with kazal motifs)
- LAMB4 (laminin subunit beta 4)
- CAP2 (cyclase associated actin cytoskeleton regulatory protein 2)
- HTT (huntingtin)
- TAF4B (TATA-box binding protein associated factor 4b)
- OR10J1 (olfactory receptor family 10 subfamily J member 1)
- HEATR1 (HEAT repeat containing 1)
- SLC1A4 (solute carrier family 1 member 4)
- GFAP (glial fibrillary acidic protein)
- LIMK1 (LIM domain kinase 1)
- PPIA (peptidylprolyl isomerase A)
- GABPB1 (GA binding protein transcription factor subunit beta 1)
- DLEC1 (DLEC1 cilia and flagella associated protein)
- PTPN21 (protein tyrosine phosphatase non-receptor type 21)
- KRT19P2 (keratin 19 pseudogene 2)
- IGKC (immunoglobulin kappa constant)
- CCDC91 (coiled-coil domain containing 91)
- IGSF9B (immunoglobulin superfamily member 9B)
- TAF4 (TATA-box binding protein associated factor 4)
- HLF (HLF transcription factor, PAR bZIP family member)
- IMPG1 (interphotoreceptor matrix proteoglycan 1)
- ATXN10 (ataxin 10)
- FCGR2C (Fc gamma receptor IIc (gene/pseudogene))
- RENBP (renin binding protein)
- DKFZP434A062 (uncharacterized LOC26102)
- NPHS1 (NPHS1 adhesion molecule, nephrin)
- PNLIPRP2 (pancreatic lipase related protein 2 (gene/pseudogene))
- TAPBPL (TAP binding protein like)
- NPAS1 (neuronal PAS domain protein 1)
- LPCAT4 (lysophosphatidylcholine acyltransferase 4)
- NCAPD2 (non-SMC condensin I complex subunit D2)
- CDKN3 (cyclin dependent kinase inhibitor 3)
- NTRK2 (neurotrophic receptor tyrosine kinase 2)
- TMEM161A (transmembrane protein 161A)
- CHD8 (chromodomain helicase DNA binding protein 8)
- BNIP3 (BCL2 interacting protein 3)
- IDUA (alpha-L-iduronidase)
- CXCR5 (C-X-C motif chemokine receptor 5)
- IGHM (immunoglobulin heavy constant mu)
- B9D2 (B9 domain containing 2)
- YIF1B (Yip1 interacting factor homolog B, membrane trafficking protein)
- PRNP (prion protein (Kanno blood group))
- API5 (apoptosis inhibitor 5)
- FERMT2 (FERM domain containing kindlin 2)
- FMO5 (flavin containing dimethylaniline monoxygenase 5)
- TCF12 (transcription factor 12)
- CNOT8 (CCR4-NOT transcription complex subunit 8)
- DNAH3 (dynein axonemal heavy chain 3)
- DLGAP2 (DLG associated protein 2)
- IFT81 (intraflagellar transport 81)
- COPS7B (COP9 signalosome subunit 7B)
- DCAF11 (DDB1 and CUL4 associated factor 11)
- ITGB4 (integrin subunit beta 4)
- DTNA (dystrobrevin alpha)
- HAVCR1 (hepatitis A virus cellular receptor 1)
- ATAD2 (ATPase family AAA domain containing 2)
- HUNK (hormonally up-regulated Neu-associated kinase)
- TM6SF1 (transmembrane 6 superfamily member 1)
- ATF4 (activating transcription factor 4)
- OPRM1 (opioid receptor mu 1)
- CAMK2B (calcium/calmodulin dependent protein kinase II beta)
- PVALB (parvalbumin)
- LHCGR (luteinizing hormone/choriogonadotropin receptor)
- NPHP4 (nephrocystin 4)
- LSM14A (LSM14A mRNA processing body assembly factor)
- CYP51A1 (cytochrome P450 family 51 subfamily A member 1)
- ADAM20 (ADAM metallopeptidase domain 20)
- KRIT1 (KRIT1 ankyrin repeat containing)
- CPNE6 (copine 6)
- PRAMEF11 (PRAME family member 11)
- AFF1 (ALF transcription elongation factor 1)
- ZNF862 (zinc finger protein 862)
- ITPR1 (inositol 1,4,5-trisphosphate receptor type 1)
- IER3IP1 (immediate early response 3 interacting protein 1)
- PVR (PVR cell adhesion molecule)
- CNOT3 (CCR4-NOT transcription complex subunit 3)
- ANKRD26 (ankyrin repeat domain 26)
- FOXN1 (forkhead box N1)
- INVS (inversin)
- LOX (lysyl oxidase)
- MAPK14 (mitogen-activated protein kinase 14)
- NRP1 (neuropilin 1)
- IFI44L (interferon induced protein 44 like)

Down-regulated or lower (110):
IFNA21 NUSAP1 ACOX3 ARF1 CYP39A1 GRIN1 HELZ ARHGAP19 EEF1E1 H3C8 CHD3 INPP5D BMP4 CAPZB EDA COX5A ADO PIK3R4 DLG5 CDKN2A-AS1 H3C11 GPER1 EGFR SPR OXSM
TFDP1 OSGIN1 FOXO4 FPR3 ERG BET1 ELAVL1 YWHAQ CX3CR1 ECEL1 APLP2 CCDC40 DSP ANKRD10 APOBEC3G AMZ2 PCM1 ATG12 PSMB10 DPY19L1 CPS1 CEP164 FAM149B1 PSMA7 EMC8
EGR1 CD47 CYP2A7 HMGCS1 ADIPOR2 ARHGAP22 IL1B FLOT1 PRY TNFRSF4 CEP83 PXN MISP FFAR2 FAM13A FKBP2 CDK10 CHRD ANK2 DDR1 CDH17 RPL18 ARTN IL4R AMBN
PRG4 DGKZ ALDH4A1 ADCY2 CASP3 CDH6 KHDRBS3 DICER1 CCT8L2 DENR DUSP1 HFE UBR5 NPRL2 DACH1 FADS1 ASGR2 GABRR2 EHD1 APP COL10A1 NR1I2 CCL13 RITA1 PPP1R17
DDAH2 KDELR2 CHRNG DDX3X ICAM3 APPBP2 ELK4 COG7 GFPT1 CEBPB

Gene set: CPC008 A549 6H-BRD-K58853583-10.0
